Organism: Homo sapiens
Source: Harmonizome dataset Tahoe Therapeutics Tahoe 100M Perturbation Atlas
Set type: drug perturbation
Association: gene-drug perturbation associations by differential expression of gene following drug perturbation
Measurement: gene expression by RNA-seq

Increased expression (100):
- FTH1 (ferritin heavy chain 1)
- B2M (beta-2-microglobulin)
- SERPINE1 (serpin family E member 1)
- COL6A3 (collagen type VI alpha 3 chain)
- IGFBP3 (insulin like growth factor binding protein 3)
- ZC3HAV1 (zinc finger CCCH-type containing, antiviral 1)
- SPARC (secreted protein acidic and cysteine rich)
- HLA-A (major histocompatibility complex, class I, A)
- GAPDH (glyceraldehyde-3-phosphate dehydrogenase)
- VEGFA (vascular endothelial growth factor A)
- HSP90B1 (heat shock protein 90 beta family member 1)
- MYH9 (myosin heavy chain 9)
- HLA-B (major histocompatibility complex, class I, B)
- AHNAK (AHNAK nucleoprotein)
- STC1 (stanniocalcin 1)
- MT2A (metallothionein 2A)
- P4HA1 (prolyl 4-hydroxylase subunit alpha 1)
- PABPC1 (poly(A) binding protein cytoplasmic 1)
- NDRG1 (N-myc downstream regulated 1)
- DSCAM (DS cell adhesion molecule)
- ARRDC3 (arrestin domain containing 3)
- HLA-C (major histocompatibility complex, class I, C)
- TXNIP (thioredoxin interacting protein)
- ARL6IP1 (ARL6 interacting reticulophagy regulator 1)
- BHLHE40 (basic helix-loop-helix family member e40)
- SEC31A (SEC31 homolog A, COPII component)
- CTSB (cathepsin B)
- GOLGB1 (golgin B1)
- MAP1B (microtubule associated protein 1B)
- RNF24 (ring finger protein 24)
- PDIA3 (protein disulfide isomerase family A member 3)
- CANX (calnexin)
- LGALS1 (galectin 1)
- MAP4K4 (mitogen-activated protein kinase kinase kinase kinase 4)
- PTPRM (protein tyrosine phosphatase receptor type M)
- MKLN1 (muskelin 1)
- RBPJ (recombination signal binding protein for immunoglobulin kappa J region)
- AKAP12 (A-kinase anchoring protein 12)
- PDIA4 (protein disulfide isomerase family A member 4)
- HSP90AB1 (heat shock protein 90 alpha family class B member 1)
- CEMIP (cell migration inducing hyaluronidase 1)
- TMED9 (transmembrane p24 trafficking protein 9)
- RPS8 (ribosomal protein S8)
- HIVEP2 (HIVEP zinc finger 2)
- SMAD3 (SMAD family member 3)
- THBS1 (thrombospondin 1)
- EIF4G2 (eukaryotic translation initiation factor 4 gamma 2)
- TPX2 (TPX2 microtubule nucleation factor)
- KIDINS220 (kinase D interacting substrate 220)
- FNDC3B (fibronectin type III domain containing 3B)
- CD36 (CD36 molecule (CD36 blood group))
- DNAJC1 (DnaJ heat shock protein family (Hsp40) member C1)
- ITGB3BP (integrin subunit beta 3 binding protein)
- SET (SET nuclear proto-oncogene)
- APP (amyloid beta precursor protein)
- SBF2 (SET binding factor 2)
- TLN1 (talin 1)
- LRRFIP1 (LRR binding FLII interacting protein 1)
- OAF (out at first homolog)
- LOC112694756 (uncharaterized LOC112694756)
- NALF1 (NALCN channel auxiliary factor 1)
- SPAG9 (sperm associated antigen 9)
- TMEM263 (transmembrane protein 263)
- ASXL1 (ASXL transcriptional regulator 1)
- HNRNPA1 (heterogeneous nuclear ribonucleoprotein A1)
- RPS3 (ribosomal protein S3)
- ASPM (assembly factor for spindle microtubules)
- RIGI (RNA sensor RIG-I)
- FKBP10 (FKBP prolyl isomerase 10)
- SIPA1L3 (signal induced proliferation associated 1 like 3)
- N4BP2L2 (NEDD4 binding protein 2 like 2)
- JAK1 (Janus kinase 1)
- NPM1 (nucleophosmin 1)
- GRB10 (growth factor receptor bound protein 10)
- PIAS1 (protein inhibitor of activated STAT 1)
- CALR (calreticulin)
- MICAL2 (microtubule associated monooxygenase, calponin and LIM domain containing 2)
- RPL23 (ribosomal protein L23)
- FLNB (filamin B)
- SH3PXD2A (SH3 and PX domains 2A)
- TOP2A (DNA topoisomerase II alpha)
- RPL28 (ribosomal protein L28)
- MMP14 (matrix metallopeptidase 14)
- AGAP1 (ArfGAP with GTPase domain, ankyrin repeat and PH domain 1)
- TTC28 (tetratricopeptide repeat domain 28)
- NIPBL (NIPBL cohesin loading factor)
- COL5A1 (collagen type V alpha 1 chain)
- SLC6A6 (solute carrier family 6 member 6)
- IFIT2 (interferon induced protein with tetratricopeptide repeats 2)
- NUCKS1 (nuclear casein kinase and cyclin dependent kinase substrate 1)
- SPOCK1 (SPARC (osteonectin), cwcv and kazal like domains proteoglycan 1)
- CCNB1 (cyclin B1)
- BNIP3 (BCL2 interacting protein 3)
- ANKRD17 (ankyrin repeat domain 17)
- P4HB (prolyl 4-hydroxylase subunit beta)
- DDIT4 (DNA damage inducible transcript 4)
- ASTN2 (astrotactin 2)
- ARL15 (ARF like GTPase 15)
- RTN4 (reticulon 4)
- MBD5 (methyl-CpG binding domain protein 5)

Decreased expression (100):
HSPA5, CXCL8, TMSB10, RABGEF1, LDHA, GLIS3, CALD1, KCNMA1, TRIO, ERRFI1, DCBLD2, RRBP1, P4HA2, SEC24D, EGFR, FRMD4A, ABCA1, ROBO1, AKAP9, SCFD1, TMEM158, WSB1, TAX1BP1, ASAP1, ZMYND8,
ARHGAP24, SLC8A1, MYO10, HIBADH, TPST1, RASAL2, ATP13A3, SEC24A, LUC7L2, TFPI, UBE2D3, CSNK1A1, HIF1A, IFRD1, HYCC1, KMT2C, TGFBI, HNRNPC, MAP4, UBE2H, SLC38A2, GBE1, PAN3, RAB2A, HMGA2,
SRSF11, TNS3, SDC4, ITPR3, DDX17, MATR3, SEMA5A, RICTOR, DNAH11, SERPINE2, GCC2, DYM, ABL2, TXNDC11, CASK, PDZD2, KMT2A, RAI14, ATP11B, AVL9, VCAN, RBM25, CALM1, SOD2, DLG1,
PAG1, FUBP1, GLS2, FLOT1, SLC2A1, RNF216, TENT5A, ETS1, SEMA4B, NRG1, CAMTA1, GTF2IRD1, PRELID2, EIF1, PHKB, RBM6, HIP1, SLC39A14, LCLAT1, TSPAN5, SLC25A37, CLINT1, MFF, DIDO1, TBC1D23

Gene list: Benztropine (mesylate)_SW 1088
Benztropine (mesylate) perturbation in SW 1088 cell line (Tahoe Therapeutics)
